Organism: Homo sapiens
Source: Enrichr library LINCS L1000 Chem Pert
Set type: genes differentially expressed after treatment with a drug or compound
Resource: https://clue.io/

Up-regulated or higher (116):
AK2 HEMK1 GLP2R KIF2C CDH6 CHEK1 RAD50 HIGD1B CYP2R1 COL1A1 CCND2 ST3GAL6 PPIL2 CFH CLCC1 PUDP H4C4 ACAP1 CLDN7 DCAF11 LAP3 NPBWR2 ABCF2 BAP1 HIGD2A
LDB3 PMPCA CENPS PTPRF ERG DDX28 ADCYAP1 PWP1 CHD8 CCR9 PLPBP TGFBR2 PRCP SPACA9 RBM6 ESR1 ACVRL1 CACNG5 ATP11A IKBKB ARHGAP28 ADAMTS7 FOSL2 ARL4D CACNA1I
EMC7 PAGR1 ANGPTL2 AIMP2 COPZ2 CCKBR AURKB TBXA2R ARID5B PTPN18 CD44 GRM5 PKP3 PHKB CD8B DLGAP2 GDI2 PNP AP2S1 ATXN10 CCDC59 EPHX2 ATP1A1 APOO UBE2C
AMDHD2 DYNC1LI1 JPT2 APOE ATP2B1 ASIC2 BDKRB2 DPM2 ABCG4 TSKU HNF4G ATP5F1D ANP32A GPR22 GCAT UTP14A CIB2 EPOR DOCK2 CACNA1D EPS8 ADAM11 GPR107 AQP1 TAFAZZIN
AICDA HOMER2 CALU GRIK1 CYLD TAF1A C11orf71 CORO1A GYG2 CAPN10 SGF29 UBQLN2 CERS4 DGCR11 ADCK2 ENTREP3

Down-regulated or lower (46):
- FZD1 (frizzled class receptor 1)
- AURKA (aurora kinase A)
- CANT1 (calcium activated nucleotidase 1)
- NUS1P3 (NUS1 pseudogene 3)
- CLDN18 (claudin 18)
- LYRM1 (LYR motif containing 1)
- CIZ1 (CDKN1A interacting zinc finger protein 1)
- ACOX1 (acyl-CoA oxidase 1)
- MAPKAPK2 (MAPK activated protein kinase 2)
- COPB2 (coat protein complex I subunit beta 2)
- TRAPPC6A (trafficking protein particle complex subunit 6A)
- UTP25 (UTP25 small subunit processome component)
- RECK (reversion inducing cysteine rich protein with kazal motifs)
- RETREG2 (reticulophagy regulator family member 2)
- ATP6V0E1 (ATPase H+ transporting V0 subunit e1)
- NAV2 (neuron navigator 2)
- ATXN7L1 (ataxin 7 like 1)
- CEP97 (centrosomal protein 97)
- KDR (kinase insert domain receptor)
- DIMT1 (DIM1 rRNA methyltransferase and ribosome maturation factor)
- RFC2 (replication factor C subunit 2)
- TIAM1 (TIAM Rac1 associated GEF 1)
- CALM3 (calmodulin 3)
- GNL3L (G protein nucleolar 3 like)
- ALDOA (aldolase, fructose-bisphosphate A)
- LINC00472 (long independently transcribed non-coding RNA 472)
- GPR161 (G protein-coupled receptor 161)
- DVL2 (dishevelled segment polarity protein 2)
- TRIM2 (tripartite motif containing 2)
- HDGFL3 (HDGF like 3)
- ATAD2 (ATPase family AAA domain containing 2)
- ASAH1 (N-acylsphingosine amidohydrolase 1)
- CYP2A7P1 (cytochrome P450 family 2 subfamily A member 7 pseudogene 1)
- FIS1 (fission, mitochondrial 1)
- DCAF6 (DDB1 and CUL4 associated factor 6)
- CALCRL (calcitonin receptor like receptor)
- DUSP10 (dual specificity phosphatase 10)
- KIAA0753 (KIAA0753)
- ADIPOR2 (adiponectin receptor 2)
- BNC2 (basonuclin zinc finger protein 2)
- TRPV6 (transient receptor potential cation channel subfamily V member 6)
- ALDH9A1 (aldehyde dehydrogenase 9 family member A1)
- GABRP (gamma-aminobutyric acid type A receptor subunit pi)
- ARPP19 (cAMP regulated phosphoprotein 19)
- IHH (Indian hedgehog signaling molecule)
- CLEC1B (C-type lectin domain family 1 member B)

Gene set: CPC005 PC3 24H-helveticoside-10.0
